Organism: Homo sapiens
Source: Harmonizome dataset CMAP Signatures of Differentially Expressed Genes for Small Molecules
Set type: small molecule perturbation
Association: gene-small molecule associations by differential expression of gene following small molecule perturbation
Measurement: gene expression by microarray

Increased expression (99):
ABCC3, ACE2, ACP3, ADAM17, ADCY2, AKAP1, ANXA2P1, APLP2, APOBEC2, ATP10B, ATP2B3, BEGAIN, C1orf115, C1orf54, CACNA1I, CD22, CEP41, COL6A1, CYP1A1, CYP1B1, CYP2C8, DRD2, ERO1B, FBXO2, FUT2,
FUT3, GP5, GSTM5, GUCY2D, H2BC15, H2BC3, HPX, HUWE1, IL23A, IRF4, JPH3, KCNJ15, KLRG1, KRT6B, LAMA2, LILRA6, LOC157562, LRRC15, LY6G6C, MADCAM1, MAPT, MMP11, MORN1, MTMR3, MYOZ3,
NR2F1, NUMB, NUP188, NUP54, NUPR1, OVOL1, PARVA, PPP2R5B, PRAMEF12, PTCRA, PTPN22, RBFOX1, RCBTB2, RECQL5, RHAG, RIPOR2, RPL7, RPS4Y1, SAMD4A, SARM1, SELENOP, SERPINA7, SETBP1, SIM2, SKIL,
SLC1A4, SLC28A3, SLC7A8, SNHG14, SP100, SPRR1A, SRSF6, STAT4, SUN1, TAOK1, TBXA2R, THAP9, TMOD1, TONSL, TP63, TRIM33, TRPM2, TRPV1, TYMP, UBR2, UTP18, WNT16, ZFP64, ZNF358

Decreased expression (98):
ZNF574 SCARA3 ENO3 TFDP3 CD3D SOAT2 QPCT KDM8 PAIP2B KYAT1 TCP10L3 ARMC6 HDAC5 MFGE8 ALOX12 H2BC14 KLHL25 ERMAP TRAPPC14 ZNF76 GADD45G NRGN IDI2-AS1 H4C4 IQCC
MAB21L4 FOXI1 CLN6 IL22 CIDEB HSF4 ERCC2 CDC42EP1 CLGN KLK8 FLJ22184 USP6NL FKBP10 PAX9 LOC729164 FADS2 KCNK5 DEAF1 HLA-DMB GCNT2 ACTL8 ZNF552 SLC7A9 SIX1 SNTA1
MAPK8 GPR176 NUDT18 CYP26A1 PLA2G4C SEC22A ZNF804A RNF39 ZNF446 GLB1L FARP2 PITX2 MAST3 STIM1 AGBL5 FRMD1 CYP2B7P KRT15 AGMAT RAD54L2 C6orf47 GLB1L2 BST2 RNPEPL1 RPL13P5
ADGRG2 KCTD7 SLC3A1 UPP1 NT5DC3 BMP4 IL12RB1 EXD3 RAD54L LYL1 LGALS4 POLM UNC93B1 CACNA1H PRSS53 ZSWIM1 CD83 SLC6A14 SLC2A11 DGAT1 NPR3 GFI1 KLK5

Set: phenelzine-3884
